Set: LJP009 PC3 24H-PD-0325901-3.33
Species: Homo sapiens
Database: Enrichr library LINCS L1000 Chem Pert
Set type: genes differentially expressed after treatment with a drug or compound
Resource: https://clue.io/

Up-regulated or higher (33):
AGTR1 ANGPT1 C1QTNF3 CAPN1 CARMIL1 CLU COBL COCH COL6A2 CP DDX3Y EGR1 EIF1AY EPB41L4B FAS FOLR1 ID1 KDM5D LAMP3 MT1M NID2 PROM1 RPS4Y1 SCNN1A SERPINB9
SLC1A1 TBXA2R TGFBI TIMP4 TPPP3 VAV3 XPNPEP1 XPO7

Down-regulated or lower (33):
AK4, SNX7, IL1R2, CXCL14, TFAP2A, DLK1, ACAT2, ALDH7A1, ALCAM, ADAM9, PLXNC1, PEA15, IPO13, SCGB1D2, SCGB2A2, IGL, PIK3R3, EAF2, PKP2, SERPINE2, CRABP2, IFITM1, IGFBP5, SULF1, PEG3,
MBP, XIST, SCD, PBX1, ZNF395, EFHD1, GSTM3, ENPP2
